CPC006 HCC515 6H-BRD-K15563106-177.6
Homo sapiens, Enrichr library LINCS L1000 Chem Pert

Set type: genes differentially expressed after treatment with a drug or compound
Resource: https://clue.io/

Up-regulated or higher (22):
- DNAJC6 (DnaJ heat shock protein family (Hsp40) member C6)
- KIF5C (kinesin family member 5C)
- CIZ1 (CDKN1A interacting zinc finger protein 1)
- C5 (complement C5)
- NAXD (NAD(P)HX dehydratase)
- CASP10 (caspase 10)
- AMZ2 (archaelysin family metallopeptidase 2)
- CYP2W1 (cytochrome P450 family 2 subfamily W member 1)
- ASRGL1 (asparaginase and isoaspartyl peptidase 1)
- NOTCH1 (notch receptor 1)
- GRID2 (glutamate ionotropic receptor delta type subunit 2)
- SLC27A3 (solute carrier family 27 member 3)
- ZWILCH (zwilch kinetochore protein)
- CLTA (clathrin light chain A)
- PTPRC (protein tyrosine phosphatase receptor type C)
- PTGDR (prostaglandin D2 receptor)
- ABI2 (abl interactor 2)
- CR2 (complement C3d receptor 2)
- ZWINT (ZW10 interacting kinetochore protein)
- TCF12 (transcription factor 12)
- GUF1 (GTP binding elongation factor GUF1)
- CBFA2T2 (CBFA2/RUNX1 partner transcriptional co-repressor 2)

Down-regulated or lower (24):
- ZBTB35 (zinc finger and BTB domain containing 35)
- IPO13 (importin 13)
- CES2 (carboxylesterase 2)
- GAS2 (growth arrest specific 2)
- CLDN7 (claudin 7)
- MYO1F (myosin IF)
- BABAM2 (BRISC and BRCA1 A complex member 2)
- CHM (CHM Rab escort protein)
- GPAA1 (glycosylphosphatidylinositol anchor attachment 1)
- C1orf35 (chromosome 1 open reading frame 35)
- LPGAT1 (lysophosphatidylglycerol acyltransferase 1)
- OTUB1 (OTU deubiquitinase, ubiquitin aldehyde binding 1)
- CDC16 (cell division cycle 16)
- SGF29 (SAGA complex associated factor 29)
- PHKB (phosphorylase kinase regulatory subunit beta)
- ASIC2 (acid sensing ion channel subunit 2)
- HLA-DMA (major histocompatibility complex, class II, DM alpha)
- CEP131 (centrosomal protein 131)
- CACNA1I (calcium voltage-gated channel subunit alpha1 I)
- GATA3 (GATA binding protein 3)
- PPP2R5D (protein phosphatase 2 regulatory subunit B'delta)
- LINC01565 (long independently transcribed non-coding RNA 1565)
- SH3BP5 (SH3 domain binding protein 5)
- CDK6 (cyclin dependent kinase 6)
